Organism: Homo sapiens
Source: Harmonizome dataset Tahoe Therapeutics Tahoe 100M Perturbation Atlas
Set type: drug perturbation
Association: gene-drug perturbation associations by differential expression of gene following drug perturbation
Measurement: gene expression by RNA-seq

Increased expression (100):
HSPA5, HSP90B1, NPM1, ITGA2, NAMPT, LAMC2, FTH1, RPL4, EEF1A1, RACK1, AHNAK, ERRFI1, DSPP, ELL2, FHIT, RPLP0, FAM13A, RPS2, DSG2, RPL6, H1-4, NCKAP1, PPP2R2A, UPP1, ACTG1,
FN1, GAPDH, HSPA8, ELF3, H1-0, RPL3, NAP1L1, HIF1A, DCBLD2, UBA6, STAT1, BHLHE40, RPL12, RPS6, TKT, STEAP4, ZNF706, LAMB3, MT2A, PEG10, ENO1, RPL18, KIAA1217, MAP1B, RPL23A,
TPM3, ARL5B, USP3, S100A10, PDIA6, KRT18, EMB, RPL32, SQSTM1, BIRC2, B4GALT5, TOP2A, MSN, RPS17, HMGN2, ANXA5, RPS3A, RPL7, RPL17-C18orf32, PARP12, GPX4, RAD21, CCT5, FAR1, TNIP1,
RPL5, RPS7, RPL35, ERO1A, UCHL1, ATP2B1, NALF1, PLEC, TCEA1, KLF6, TMA7, PDIA4, ARPP19, DUSP6, SSB, ARRDC3, RPS12, CAV1, NME2, KHDRBS3, HPCAL1, BNIP3, KPNA1, MKI67, PTGES3

Decreased expression (100):
- PTMA (prothymosin alpha)
- POTEF (POTE ankyrin domain family member F)
- TMSB10 (thymosin beta 10)
- ERBIN (erbb2 interacting protein)
- MYO6 (myosin VI)
- FTL (ferritin light chain)
- RPL35A (ribosomal protein L35a)
- LIMCH1 (LIM and calponin homology domains 1)
- SAMD4A (sterile alpha motif domain containing 4A)
- ITCH (itchy E3 ubiquitin protein ligase)
- ARID4B (AT-rich interaction domain 4B)
- KMT2E (lysine methyltransferase 2E (inactive))
- GPRC5A (G protein-coupled receptor class C group 5 member A)
- RBPJ (recombination signal binding protein for immunoglobulin kappa J region)
- ALCAM (activated leukocyte cell adhesion molecule)
- LMO7 (LIM domain 7)
- KDM5B (lysine demethylase 5B)
- FNDC3B (fibronectin type III domain containing 3B)
- NPEPPS (aminopeptidase puromycin sensitive)
- RBM25 (RNA binding motif protein 25)
- STRN3 (striatin 3)
- SMURF1 (SMAD specific E3 ubiquitin protein ligase 1)
- IGFBP3 (insulin like growth factor binding protein 3)
- COPA (coat protein complex I subunit alpha)
- PABPC1 (poly(A) binding protein cytoplasmic 1)
- TSC22D2 (TSC22 domain family member 2)
- ADAM9 (ADAM metallopeptidase domain 9)
- ACBD3 (acyl-CoA binding domain containing 3)
- RBM39 (RNA binding motif protein 39)
- LDHA (lactate dehydrogenase A)
- ZSWIM6 (zinc finger SWIM-type containing 6)
- HLA-B (major histocompatibility complex, class I, B)
- ENO2 (enolase 2)
- ZFAND3 (zinc finger AN1-type containing 3)
- NDRG1 (N-myc downstream regulated 1)
- UBE2H (ubiquitin conjugating enzyme E2 H)
- LPP (LIM domain containing preferred translocation partner in lipoma)
- RCOR1 (REST corepressor 1)
- RAB7A (RAB7A, member RAS oncogene family)
- AKAP13 (A-kinase anchoring protein 13)
- PTK2 (protein tyrosine kinase 2)
- GBE1 (1,4-alpha-glucan branching enzyme 1)
- CD2AP (CD2 associated protein)
- PDLIM5 (PDZ and LIM domain 5)
- PKM (pyruvate kinase M1/2)
- ABL2 (ABL proto-oncogene 2, non-receptor tyrosine kinase)
- RALGPS2 (Ral GEF with PH domain and SH3 binding motif 2)
- F3 (coagulation factor III, tissue factor)
- WASF2 (WASP family member 2)
- VEGFA (vascular endothelial growth factor A)
- JMJD1C (jumonji domain containing 1C)
- FBXO11 (F-box protein 11)
- FHIP1A (FHF complex subunit HOOK interacting protein 1A)
- RBM47 (RNA binding motif protein 47)
- ASH1L (ASH1 like histone lysine methyltransferase)
- MCU (mitochondrial calcium uniporter)
- CNOT2 (CCR4-NOT transcription complex subunit 2)
- GRB10 (growth factor receptor bound protein 10)
- RASAL2 (RAS protein activator like 2)
- KMT2C (lysine methyltransferase 2C)
- MARCHF6 (membrane associated ring-CH-type finger 6)
- ARIH1 (ariadne RBR E3 ubiquitin protein ligase 1)
- EXT1 (exostosin glycosyltransferase 1)
- HLA-A (major histocompatibility complex, class I, A)
- MYO1E (myosin IE)
- EIF1 (eukaryotic translation initiation factor 1)
- WSB1 (WD repeat and SOCS box containing 1)
- CERT1 (ceramide transporter 1)
- PTPN12 (protein tyrosine phosphatase non-receptor type 12)
- HNRNPU (heterogeneous nuclear ribonucleoprotein U)
- ARF4 (ARF GTPase 4)
- SOX4 (SRY-box transcription factor 4)
- MAP3K13 (mitogen-activated protein kinase kinase kinase 13)
- KDM2A (lysine demethylase 2A)
- SCD (stearoyl-CoA desaturase)
- ZNF207 (zinc finger protein 207)
- MXD1 (MAX dimerization protein 1)
- NIPBL (NIPBL cohesin loading factor)
- TMEM165 (transmembrane protein 165)
- FAM3C (FAM3 metabolism regulating signaling molecule C)
- SMURF2 (SMAD specific E3 ubiquitin protein ligase 2)
- SPAG9 (sperm associated antigen 9)
- SACK1A (scaffolding CK1 anchoring protein A)
- HNRNPC (heterogeneous nuclear ribonucleoprotein C)
- ISG15 (ISG15 ubiquitin like modifier)
- MICAL3 (microtubule associated monooxygenase, calponin and LIM domain containing 3)
- MCL1 (MCL1 apoptosis regulator, BCL2 family member)
- AFF1 (ALF transcription elongation factor 1)
- RAB6A (RAB6A, member RAS oncogene family)
- IFITM1 (interferon induced transmembrane protein 1)
- TPM4 (tropomyosin 4)
- APLP2 (amyloid beta precursor like protein 2)
- CCND1 (cyclin D1)
- FBXO32 (F-box protein 32)
- PRRC2C (proline rich coiled-coil 2C)
- EGR1 (early growth response 1)
- TTC3 (tetratricopeptide repeat domain 3)
- HMGA1 (high mobility group AT-hook 1)
- RAB2A (RAB2A, member RAS oncogene family)
- SREK1 (splicing regulatory glutamic acid and lysine rich protein 1)

Gene set: Fostamatinib (disodium hexahydrate)_NCI-H2347
Fostamatinib (disodium hexahydrate) perturbation in NCI-H2347 cell line (Tahoe Therapeutics)
